CPC010 HEPG2 6H-BRD-K57457519-10.0
Homo sapiens, Enrichr library LINCS L1000 Chem Pert

Set type: genes differentially expressed after treatment with a drug or compound
Resource: https://clue.io/

Up-regulated or higher (79):
SH3BP5, LAP3, FGFR4, DKK3, FRMPD4, ESR1, RASGRF1, SKIC2, HNRNPUL2, ATP11A, EHMT1, HSPA13, BICD2, HTR5A, NOX4, ARHGAP33, DTNB, SLC5A6, ITGB3, RAC2, CYLD, CEP85, CCR9, REEP5, IL22RA1,
NR4A3, TSKU, CAPN10, HMOX1, ABCD3, KIF5C, DPM2, FAM149B1, ARL6IP1, PRPF18, KCNK5, ADAMTS7, CACNA1I, CTAG2, CHD8, COL1A1, ENTREP3, ACSBG1, CAD, ALOX5AP, CALU, HDAC6, ITCH, ZNF329, KCNA3,
APOE, GCLC, EIF1AX, GRIK1, EIF3M, OAS1, AQP1, ABR, AASS, NQO2, NALF1, SMNDC1, ARHGAP35, CARMIL1, KCNK7, ITPR1, LAMA2, FBXO21, ALDH3A2, JPT2, COL4A3, PPP1R14B, ACTG1, EN1, SMYD3,
MACROH2A1, CREB1, CCL5, COTL1

Down-regulated or lower (44):
ADA AGGF1 AKAP13 AKR1C1 ALDH6A1 ANGPT2 ATF4 ATRX ATXN7L1 BABAM2 BAD CCNC CCND3 CDHR1 CDKL5 CEP135 CHCHD7 CHERP CHML CRYGA CRYGC DCAKD DDB1 DDR1 DDX19A
DHRS2 DLK2 DUSP26 EGFR FAM135A FOXJ3 FPGS HDGFL3 HSPH1 ICAM3 IFNA2 IL13RA1 ISL1 MELK NMT1 OLFML2B OXCT1 PLXND1 TGFBR2
